Gene list: LJP006 MDAMB231 24H-BI-2536-0.12
Species: Homo sapiens
Database: Enrichr library LINCS L1000 Chem Pert
Set type: genes differentially expressed after treatment with a drug or compound
Resource: https://clue.io/

Up-regulated or higher (24):
- AP3D1 (adaptor related protein complex 3 subunit delta 1)
- CCDC85B (coiled-coil domain containing 85B)
- CCNG2 (cyclin G2)
- CYB5A (cytochrome b5 type A)
- ENPP1 (ectonucleotide pyrophosphatase/phosphodiesterase 1)
- EZR (ezrin)
- GOLGA8H (golgin A8 family member H)
- HOXA5 (homeobox A5)
- KIF1A (kinesin family member 1A)
- LDOC1 (LDOC1 regulator of NFKB signaling)
- MAN1A1 (mannosidase alpha class 1A member 1)
- NPY1R (neuropeptide Y receptor Y1)
- NTS (neurotensin)
- PROM1 (prominin 1)
- RPS4Y1 (ribosomal protein S4 Y-linked 1)
- SAT1 (spermidine/spermine N1-acetyltransferase 1)
- SLC38A2 (solute carrier family 38 member 2)
- SMAD3 (SMAD family member 3)
- SPINK2 (serine peptidase inhibitor Kazal type 2)
- STXBP1 (syntaxin binding protein 1)
- SULT1A1 (sulfotransferase family 1A member 1)
- TFPI2 (tissue factor pathway inhibitor 2)
- TUBA1A (tubulin alpha 1a)
- UCHL1 (ubiquitin C-terminal hydrolase L1)

Down-regulated or lower (39):
ACSL5 ANK2 AZGP1 CCL20 CCL5 CD200 CDK14 CHPT1 CKAP4 FABP5 FXYD3 GUSB HMGCS2 HPGD IGFBP5 KCNN4 MCM3 MCM4 MCM5 NIBAN1 NMI PID1 PLAAT4 PLAC8 PLSCR1
POLE2 POSTN RFC2 RFTN1 RPIA RRM1 SERPINE2 SLC26A2 SLC43A3 SRI SRSF7 TRAF3IP3 TRIB2 TSPAN8
